Organism: Homo sapiens
Source: Enrichr library RummaGEO DrugPerturbations 2025
Set type: genes differentially expressed after treatment with a drug or compound
Resource: https://rummageo.com/

Up-regulated or higher (470):
ABCA13, ABCB10, ABCC4, ACKR1, ADAM10, ADAM17, ADAM9, ADAMTS3, ADARB2, AFF1, AGFG1, ALAD, ALDH2, ALX3, AMFR, AMOTL1, ANLN, ANP32B, ANXA1, ANXA3, ANXA8L1, AOX1, APLF, ARFGEF1, ARHGAP11A,
ARHGAP19, ARHGAP23, ARHGEF17, ARL5B, ASPH, ASPM, ATAD2, ATAD5, ATP1B2, ATP2C2, ATP5F1C, ATP5MJ, ATP8B4, AUNIP, AURKA, AZIN2, AZU1, B4GALT3, BARD1, BCL2A1, BCL2L15, BPI, BRCA1, BRCA2, BUB1,
BUB1B, C18orf54, C21orf58, C6orf62, C8orf44-SGK3, C9orf40, CA2, CCDC18, CCNA2, CCNE2, CCNI, CD24, CDADC1, CDC25A, CDC25C, CDC27, CDC42BPA, CDC42EP3, CDCA2, CDCA7L, CDCA8, CDK1, CDKN2C, CDKN3, CEACAM1,
CEACAM6, CEACAM8, CENPA, CENPE, CENPF, CENPM, CEP192, CEP295, CHD7, CHIT1, CHPT1, CIP2A, CITED4, CKAP2L, CKAP5, CKS1B, CKS2, CLEC5A, CLIC2, CLIC4, CLSPN, CLTCL1, CMPK2, CNIH4, CNTLN,
COL17A1, COLEC11, COMMD3, COPA, CORO2A, COX7C, COXFA4, CPAP, CPNE3, CRISP3, CSGALNACT2, CTNNAL1, CYBRD1, CYP19A1, CYYR1, DACH1, DCAF10, DENND4A, DEPDC1, DEPDC1B, DHDDS, DHFR, DIAPH2, DIAPH3, DLC1,
DLGAP5, DMAP1, DNA2, DNAJC13, DPYD, DRAM1, DSC3, DTL, DUT, DZIP1L, E2F7, E2F8, ECT2, EDEM3, EIF1AX, EIF2AK1, EIF5, ELANE, EMB, ENY2, ERG, ERLIN1, ESCO2, EXT1, EZH2,
FAM151B, FAM20B, FANCB, FAT1, FBXL4, FBXO30, FIS1, FLT1, FOXM1, FOXO3, FSTL4, FUT4, FZD5, GAS7, GCLM, GCNT1, GFOD2, GFRA3, GNA12, GNAQ, GPD2, GPSM2, GRB10, GYPB, H1-5,
H2AC11, H2AC12, H2AC14, H2AC25, H2AC7, H2BC11, H2BC13, H2BC15, H2BC17, H2BC4, H2BC5, H3C7, H4C15, HAT1, HBQ1, HEBP1, HECTD4, HES6, HHEX, HIGD1A, HIPK1, HJURP, HMGB2, HMMR, HOXA9,
HPS1, HROB, HS3ST5, ICA1, IL1RAP, INHBA, INSIG2, IPO11, IQGAP3, IRAK3, ISCA1, ITGA9, KAT2B, KCNE1, KCNH2, KCNT2, KCTD9, KDM6A, KDM7A, KIF11, KIF14, KIF15, KIF20A, KIF23, KIF26A,
KIF2C, KIF4A, KIF5B, KIFC1, KL, KLC3, KLF5, KLHDC8A, KNL1, KNTC1, KRT1, KRTAP16-1, LARP1, LCN2, LDHA, LIPC, LNPK, LRR1, LRRC8A, LRRFIP2, LTF, MAOA, MAP1LC3B, MAP2K6, MAP4K5,
MARCHF2, MARCHF6, MARK3, MBOAT2, MCM7, MDM2, MEF2A, MELK, MEMO1, MERTK, MFHAS1, MICAL2, MICALL2, MIER1, MINDY2, MIS18BP1, MKI67, MKRN1, MMP2, MMP27, MMP8, MOB1B, MS4A3, MS4A4A, MS4A6A,
MSRB3, MXI1, MYB, MYBL2, NCAPG, NECAB1, NEIL3, NIPSNAP3A, NLK, NRN1, NSD2, NSUN7, NUCB2, NUDT4, NUDT4B, NUF2, OCRL, ODAD4, OLIG1, OLR1, OXSR1, PAG1, PARPBP, PBK, PBX1,
PCMT1, PDE3A, PDE6H, PEAK1, PECR, PFKFB2, PGM2L1, PIK3CA, PIK3CB, PIKFYVE, PIP5K1B, PIWIL4, PKD1L3, PKHD1L1, PLK1, PLK4, PLSCR1, PLSCR2, POC1B, POLK, POLR1D, PPIP5K2, PPP1CB, PRC1, PRRT4,
PRSS12, PRUNE2, PSG11, PTGFR, PTMS, PTX3, RAB13, RAB2B, RAB3IP, RACGAP1, RAD51AP1, RANBP9, RB1, RBBP8, RBM38, RBX1, RETN, RHAG, RHBDD1, RMND5A, RNASE1, RNASE2, RNF187, RNF217, RPIA,
RRM2, RSRC1, S100A8, SCCPDH, SDCCAG8, SERPINB1, SESN3, SGO2, SHROOM2, SIAH2, SKA3, SLC15A2, SLC1A3, SLC22A15, SLC25A37, SLC25A40, SLC2A4, SLC2A5, SLC36A4, SLC38A2, SLC40A1, SLC43A1, SLC44A1, SLC48A1, SLC66A2,
SLC6A19, SLC7A1, SLCO4A1, SLF1, SLK, SMC4, SMOX, SNRPG, SORBS1, SORT1, SPAG5, SPRY3, SPTA1, SPTB, SPTLC2, ST6GALNAC3, STAC, STBD1, STIMATE, STMP1, SYCP2, SYNGAP1, TAB3, TACSTD2, TBC1D8,
TBCA, TBL1XR1, TCF7L1, TCN1, TEX2, TFDP1, TFRC, TGM2, TICRR, TINAGL1, TK1, TLN2, TMA7, TMC3, TMED8, TMEM167A, TMEM183A, TMEM216, TMEM245, TMLHE, TMTC1, TNFRSF6B, TOP1, TOP2A, TPX2,
TRIM13, TRIM15, TRIP12, TRMT1L, TROAP, TRPM2, TSPAN7, TTK, TWSG1, TXNDC9, TYMS, UBAC1, UBE2C, UBE2E3, UBE2J1, UBE2K, UBE2S, UBE2T, UGCG, UPP1, USP15, USP33, USP7, VNN1, VPS29,
VPS54, VRK1, VSIG10, WASHC4, WDHD1, WNK1, XK, XRCC4, YOD1, YWHAH, ZDHHC2, ZDHHC20, ZFX, ZKSCAN7, ZNF254, ZNF443, ZNF518A, ZNF638, ZNRF1, ZWINT

Down-regulated or lower (207):
AAMP, ABHD17A, ABI3, ACKR3, ACOT2, ACTN3, ADA, ADAM23, ADCY7, ADCY9, ADGRG1, ADGRL1, AGAP1, AGFG2, AMDHD2, AMIGO2, APOL3, ARHGEF18, ARK2C, ARL4C, ATRIP, BAHD1, BCL9L, BET1L, BLOC1S3,
BRD1, BTN3A1, BTN3A2, BTN3A3, C19orf84, CACNA2D2, CALHM2, CBX7, CCL5, CCN3, CCR5, CD160, CD2, CD244, CD27, CD300E, CD4, CD5, CD6, CD99, CDIP1, CEP164, CFAP298-TCP10L, CHD3, CHST12,
CLSTN1, CNTNAP1, COL26A1, CROCC2, CSF1R, CTSF, CXCR3, CXCR6, CYB561, DDX3Y, DENND1C, DHRS3, DHX58, DLG5, DOK2, EDC3, EEIG1, EIF1AY, EIF3G, EOMES, EPHB6, ESYT1, FAM131B, FAM78A, FCGBP,
FCRL6, FGFBP2, FLG, FRMPD3, GATA3, GIGYF1, GIMAP4, GIMAP6, GIT1, GNAO1, GNLY, GORASP2, GPR68, GRIN2C, GZMH, GZMM, HGH1, HIVEP3, HLA-DRB3, IL10RA, IL12RB1, IL2RB, IL32, ITGB7, ITPA,
ITPKB, KDM5D, KLHDC7B, KLRK1, LCN8, LPXN, MAP3K10, MATK, MED15, MFNG, MPZ, MYCL, MYO1G, MYO3B, NAB2, NEURL1, NEURL4, NLRC5, NMUR1, NSMF, OSGIN1, P2RY8, PANK4, PCYT2, PDZD4,
PID1, PITPNC1, PLAAT4, PPP2R1A, PRSS53, PRXL2B, RAB11FIP5, RAPH1, RARG, RASA3, RASSF1, RCN1, RGS9BP, RHOF, RNF4, RPGRIP1, RPS4Y1, RPUSD1, RTN1, RUNX3, S1PR5, SAMD3, SARDH, SBK1, SCARA5,
SEPTIN9, SETD1A, SEZ6L, SGF29, SH3BP1, SH3PXD2A, SLC4A3, SLFN5, SLIT3, SOX13, SPDYE21, SPINT1, SSBP4, SYTL2, TAF1C, TAPBPL, TBX21, TEF, TGFBI, THAP8, TIAM1, TIFAB, TIPE1, TMC6, TMEM109,
TMEM120B, TMEM204, TMEM223, TMEM229B, TMSB4Y, TPPP, TRAF3IP3, TRIM26, TRIM62, TRMO, TSPAN32, TSPEAR, TTC22, UCP3, USP9Y, UTY, WDR24, WDR46, WDR64, XCL1, XYLT1, YPEL1, ZFP36L2, ZFPM1, ZFY,
ZFYVE19, ZNF324, ZNF365, ZNF385A, ZNF395, ZNF469, ZNF703

Set: GSE196117 6 V 7 CLARITHROMYCIN HUMAN
Study: GSE196117
